# Triclosan_NCI-H2122

Organism: Homo sapiens
Source: Harmonizome dataset Tahoe Therapeutics Tahoe 100M Perturbation Atlas
Set type: drug perturbation
Association: gene-drug perturbation associations by differential expression of gene following drug perturbation
Measurement: gene expression by RNA-seq

Triclosan perturbation in NCI-H2122 cell line (Tahoe Therapeutics)

Increased expression (100):
- HSP90AA1 (heat shock protein 90 alpha family class A member 1)
- PRKCA (protein kinase C alpha)
- AKAP12 (A-kinase anchoring protein 12)
- IFIH1 (interferon induced with helicase C domain 1)
- AGAP1 (ArfGAP with GTPase domain, ankyrin repeat and PH domain 1)
- MYOF (myoferlin)
- SMAD3 (SMAD family member 3)
- YWHAZ (tyrosine 3-monooxygenase/tryptophan 5-monooxygenase activation protein zeta)
- LRBA (LPS responsive beige-like anchor protein)
- GPC6 (glypican 6)
- PARP14 (poly(ADP-ribose) polymerase family member 14)
- PUM2 (pumilio RNA binding family member 2)
- BNIP3L (BCL2 interacting protein 3 like)
- ITGA2 (integrin subunit alpha 2)
- SLC7A11 (solute carrier family 7 member 11)
- HERC4 (HECT and RLD domain containing E3 ubiquitin protein ligase 4)
- EGFR (epidermal growth factor receptor)
- PPFIBP1 (PPFIB scaffold protein 1)
- ARIH1 (ariadne RBR E3 ubiquitin protein ligase 1)
- DOCK5 (dedicator of cytokinesis 5)
- AKAP9 (A-kinase anchoring protein 9)
- CRIM1 (cysteine rich transmembrane BMP regulator 1)
- KCNMA1 (potassium calcium-activated channel subfamily M alpha 1)
- CTNND1 (catenin delta 1)
- PDE10A (phosphodiesterase 10A)
- CDK13 (cyclin dependent kinase 13)
- CYP3A5 (cytochrome P450 family 3 subfamily A member 5)
- PRRC2C (proline rich coiled-coil 2C)
- HSPH1 (heat shock protein family H (Hsp110) member 1)
- MBNL2 (muscleblind like splicing regulator 2)
- CADM1 (cell adhesion molecule 1)
- ACSL3 (acyl-CoA synthetase long chain family member 3)
- ANKRD36C (ankyrin repeat domain 36C)
- CTBP2 (C-terminal binding protein 2)
- AHI1 (Abelson helper integration site 1)
- TXNRD1 (thioredoxin reductase 1)
- OSBPL10 (oxysterol binding protein like 10)
- DIAPH1 (diaphanous related formin 1)
- MACROD2 (mono-ADP ribosylhydrolase 2)
- HNRNPA1 (heterogeneous nuclear ribonucleoprotein A1)
- KDM4C (lysine demethylase 4C)
- USP25 (ubiquitin specific peptidase 25)
- FLNB (filamin B)
- PLCB1 (phospholipase C beta 1)
- NPM1 (nucleophosmin 1)
- WTAP (WT1 associated protein)
- UBE2E2 (ubiquitin conjugating enzyme E2 E2)
- GATAD2A (GATA zinc finger domain containing 2A)
- CAMK1D (calcium/calmodulin dependent protein kinase ID)
- COG5 (component of oligomeric golgi complex 5)
- FRMD5 (FERM domain containing 5)
- CYTH3 (cytohesin 3)
- FAT1 (FAT atypical cadherin 1)
- BABAM2 (BRISC and BRCA1 A complex member 2)
- DNAJC5 (DnaJ heat shock protein family (Hsp40) member C5)
- LIMCH1 (LIM and calponin homology domains 1)
- ZNF292 (zinc finger protein 292)
- DSCAM (DS cell adhesion molecule)
- RSAD2 (radical S-adenosyl methionine domain containing 2)
- THSD4 (thrombospondin type 1 domain containing 4)
- NABP1 (nucleic acid binding protein 1)
- GNAS (GNAS complex locus)
- ZBTB20 (zinc finger and BTB domain containing 20)
- RAPGEF2 (Rap guanine nucleotide exchange factor 2)
- DGKH (diacylglycerol kinase eta)
- HSP90AB1 (heat shock protein 90 alpha family class B member 1)
- SENP5 (SUMO specific peptidase 5)
- UBAP2L (ubiquitin associated protein 2 like)
- OGT (O-linked N-acetylglucosamine (GlcNAc) transferase)
- RAD21 (RAD21 cohesin complex component)
- ACBD6 (acyl-CoA binding domain containing 6)
- MBNL1 (muscleblind like splicing regulator 1)
- ESYT2 (extended synaptotagmin 2)
- LAMA4 (laminin subunit alpha 4)
- PAPOLA (poly(A) polymerase alpha)
- SLC44A1 (solute carrier family 44 member 1)
- PDLIM5 (PDZ and LIM domain 5)
- ACTG1 (actin gamma 1)
- ACAP2 (ArfGAP with coiled-coil, ankyrin repeat and PH domains 2)
- CREBBP (CREB binding lysine acetyltransferase)
- NR3C1 (nuclear receptor subfamily 3 group C member 1)
- RNF130 (ring finger protein 130)
- SEPTIN9 (septin 9)
- SMG7 (SMG7 nonsense mediated mRNA decay factor)
- RNF19A (ring finger protein 19A, RBR E3 ubiquitin protein ligase)
- FXR1 (FMR1 autosomal homolog 1)
- YLPM1 (YLP motif containing 1)
- MLLT10 (MLLT10 histone lysine methyltransferase DOT1L cofactor)
- FAM13A (family with sequence similarity 13 member A)
- FHIT (fragile histidine triad diadenosine triphosphatase)
- HNRNPA2B1 (heterogeneous nuclear ribonucleoprotein A2/B1)
- INTS6 (integrator complex subunit 6)
- TTC3 (tetratricopeptide repeat domain 3)
- SHANK2 (SH3 and multiple ankyrin repeat domains 2)
- XPR1 (xenotropic and polytropic retrovirus receptor 1)
- AFTPH (aftiphilin)
- DIP2B (DIP2 acetate--CoA ligase B (putative))
- TRAPPC9 (trafficking protein particle complex subunit 9)
- CD44 (CD44 molecule (IN blood group))
- JAK1 (Janus kinase 1)

Decreased expression (100):
- PDE4D (phosphodiesterase 4D)
- IFIT2 (interferon induced protein with tetratricopeptide repeats 2)
- GRB10 (growth factor receptor bound protein 10)
- ATOSA (atos homolog A)
- FTL (ferritin light chain)
- ELL2 (elongation factor for RNA polymerase II 2)
- EXT1 (exostosin glycosyltransferase 1)
- ROBO2 (roundabout guidance receptor 2)
- MXD1 (MAX dimerization protein 1)
- NDRG1 (N-myc downstream regulated 1)
- IFIT3 (interferon induced protein with tetratricopeptide repeats 3)
- RIGI (RNA sensor RIG-I)
- P4HA1 (prolyl 4-hydroxylase subunit alpha 1)
- ASAP1 (ArfGAP with SH3 domain, ankyrin repeat and PH domain 1)
- NKD1 (NKD inhibitor of Wnt signaling pathway 1)
- ABI1 (abl interactor 1)
- GLCCI1 (glucocorticoid induced 1)
- INPP4B (inositol polyphosphate-4-phosphatase type II B)
- GAPDH (glyceraldehyde-3-phosphate dehydrogenase)
- RICTOR (RPTOR independent companion of MTOR complex 2)
- ITGB1 (integrin subunit beta 1)
- GPCPD1 (glycerophosphocholine phosphodiesterase 1)
- MAP3K2 (mitogen-activated protein kinase kinase kinase 2)
- CYP1B1 (cytochrome P450 family 1 subfamily B member 1)
- MAST4 (microtubule associated serine/threonine kinase family member 4)
- NEMF (nuclear export mediator factor)
- SLC7A2 (solute carrier family 7 member 2)
- UBE2H (ubiquitin conjugating enzyme E2 H)
- CEMIP (cell migration inducing hyaluronidase 1)
- LSAMP (limbic system associated membrane protein)
- SOD2 (superoxide dismutase 2)
- TMOD3 (tropomodulin 3)
- PTPN12 (protein tyrosine phosphatase non-receptor type 12)
- DDX60 (DExD/H-box helicase 60)
- PTPN14 (protein tyrosine phosphatase non-receptor type 14)
- SEPTIN7 (septin 7)
- NAP1L1 (nucleosome assembly protein 1 like 1)
- KYNU (kynureninase)
- AKAP13 (A-kinase anchoring protein 13)
- SIPA1L3 (signal induced proliferation associated 1 like 3)
- MED13L (mediator complex subunit 13L)
- FTH1 (ferritin heavy chain 1)
- UBR4 (ubiquitin protein ligase E3 component n-recognin 4)
- HSP90B1 (heat shock protein 90 beta family member 1)
- SEMA3C (semaphorin 3C)
- OSMR (oncostatin M receptor)
- TMEM165 (transmembrane protein 165)
- NUFIP2 (nuclear FMR1 interacting protein 2)
- SACK1A (scaffolding CK1 anchoring protein A)
- S100A9 (S100 calcium binding protein A9)
- COPB2 (coat protein complex I subunit beta 2)
- SH3D19 (SH3 domain containing 19)
- F3 (coagulation factor III, tissue factor)
- DAAM1 (dishevelled associated activator of morphogenesis 1)
- MINDY2 (MINDY lysine 48 deubiquitinase 2)
- RBM47 (RNA binding motif protein 47)
- RBPJ (recombination signal binding protein for immunoglobulin kappa J region)
- TRPM7 (transient receptor potential cation channel subfamily M member 7)
- SPECC1 (sperm antigen with calponin homology and coiled-coil domains 1)
- NPEPPS (aminopeptidase puromycin sensitive)
- MCTP1 (multiple C2 and transmembrane domain containing 1)
- CLIP1 (CAP-Gly domain containing linker protein 1)
- STRN3 (striatin 3)
- KDM3A (lysine demethylase 3A)
- RPL35A (ribosomal protein L35a)
- BTG1 (BTG anti-proliferation factor 1)
- RAB1A (RAB1A, member RAS oncogene family)
- KATNBL1 (katanin regulatory subunit B1 like 1)
- TUT4 (terminal uridylyl transferase 4)
- TCERG1 (transcription elongation regulator 1)
- DPM1 (dolichyl-phosphate mannosyltransferase subunit 1, catalytic)
- MON2 (MON2 regulator of endosome-to-Golgi trafficking)
- TAOK3 (TAO kinase 3)
- CSNK1A1 (casein kinase 1 alpha 1)
- GNAQ (G protein subunit alpha q)
- ATP2A2 (ATPase sarcoplasmic/endoplasmic reticulum Ca2+ transporting 2)
- MAP1LC3B (microtubule associated protein 1 light chain 3 beta)
- ASH1L (ASH1 like histone lysine methyltransferase)
- RAB2A (RAB2A, member RAS oncogene family)
- TPD52 (tumor protein D52)
- ZNF638 (zinc finger protein 638)
- XIAP (X-linked inhibitor of apoptosis)
- NPAS2 (neuronal PAS domain protein 2)
- MDM2 (MDM2 proto-oncogene)
- IL6ST (interleukin 6 cytokine family signal transducer)
- FAM107B (family with sequence similarity 107 member B)
- FBXO34 (F-box protein 34)
- KRT17 (keratin 17)
- NPTN (neuroplastin)
- ABCG1 (ATP binding cassette subfamily G member 1)
- TM4SF1 (transmembrane 4 L six family member 1)
- REPS1 (RALBP1 associated Eps domain containing 1)
- HIPK3 (homeodomain interacting protein kinase 3)
- CD2AP (CD2 associated protein)
- HLA-B (major histocompatibility complex, class I, B)
- KIF13B (kinesin family member 13B)
- ATP2C2 (ATPase secretory pathway Ca2+ transporting 2)
- RLF (RLF zinc finger)
- HLA-A (major histocompatibility complex, class I, A)
- CCDC88A (coiled-coil and HOOK domain protein 88A)
